LJP007 HCC515 24H-dinaciclib-0.37
Homo sapiens, Enrichr library LINCS L1000 Chem Pert

Set type: genes differentially expressed after treatment with a drug or compound
Resource: https://clue.io/

Up-regulated or higher (159):
ACKR1 ACSL1 ADD3 ADGRF5 ADGRL4 ADH1B ADIPOQ ALDH5A1 ALDH6A1 ALDOA ALG13 ALOX5 AMFR ANGPTL2 ANK3 AOC3 APLP2 AQP1 ASAH1 ASPN ATP6V1D ATXN1 CADM1 CAV1 CD200
CHI3L1 CHRDL1 CILP CITED2 CKB CLU COL2A1 CP CPD CRYAB CTSD CXCL10 CXCL11 CXCL9 DDHD2 DIXDC1 DMTF1 DUSP22 EGR1 EIF4G3 ENPEP ENPP2 EPCAM EPHX1 ERBB4
EREG ERLIN2 FGF13 FHL1 FMO2 FOLR1 FOS FRY FRZB FXYD2 FYB1 G0S2 GALNT12 GATAD1 GBP1 GNS GPNMB GPX3 GSTO1 GUCY1A1 GUCY1B1 GUK1 GYG2 GZMK HCAR3
HDGFL3 HGF HLA-DPA1 HLA-DQA1 HSPB8 ID4 IDO1 IFITM1 IGFBP6 IL1R1 INPP5F ITGBL1 JUN KCNJ16 KLF9 LAMC1 LAMP2 LDOC1 LEPROT LOC100505650 MAL MAN2B2 MAPKAPK3 ME1 MMP3
MPHOSPH8 MSX1 MXI1 MXRA7 MYCN NEBL NGRN NLRP2 NQO2 NTS OLFM1 OLR1 PDK4 PDLIM5 PDZK1 PFN2 PLA2G2A PLAAT4 PLIN1 PLPP1 PLS3 POSTN PSENEN PXMP2 RBP4
RBPMS RCN2 RELN RHOBTB3 RNF13 RUNX1T1 SCARB2 SERPINA1 SERPING1 SH2D1A SLC11A2 SLC16A7 SOD2 SPARCL1 SPINT2 SRPRA STAT1 STC1 SULF1 TCF4 TCTN1 THBD TIMP3 TMEM47 TMSB15A
TNFSF10 TRA2A TRBC1 TSPAN6 TSPAN7 TUSC3 TXNIP VEGFA WSB1

Down-regulated or lower (81):
ABCF3 ATMIN ATP1B1 AURKA BID BPIFA1 BTBD3 CA1 CCNB2 CD164 CD24 CDC20 CDC42EP4 CLTC DCK DDX3Y DUSP14 EEF1D EIF1AY EZH2 FBL FCGBP FERMT1 G3BP1 HEATR1
HLA-DPA1 HLA-DRA HSPA8 IGHD KCTD12 KPNA2 KRT15 KRT7 LASP1 LDLR LGALS4 LRRC8D LTF MAPKAPK2 MARCKS ME2 MKKS MRPL12 NBPF10 NMI NOP56 NT5E NUP62 PACSIN3 PBK
PCLAF PCNA PMEPA1 PMP22 PSD3 PSMG1 PTPRE RAE1 RASSF2 RNASE1 RPS4Y1 RRBP1 S100A7 SDC4 SERPINB3 SLC16A3 SLC43A3 SOX4 SPDL1 SPINK1 SQSTM1 TBC1D4 TCL1A TCN1 TIMM9
TXLNA TXNRD1 UAP1 USP22 WDR45B XBP1
